cefepime-5761
Homo sapiens, Harmonizome dataset CMAP Signatures of Differentially Expressed Genes for Small Molecules

Set type: small molecule perturbation
Association: gene-small molecule associations by differential expression of gene following small molecule perturbation
Measurement: gene expression by microarray

Increased expression (98):
- ACAN (aggrecan)
- ACTC1 (actin alpha cardiac muscle 1)
- ADAMTS7 (ADAM metallopeptidase with thrombospondin type 1 motif 7)
- ADD2 (adducin 2)
- APOBEC3G (apolipoprotein B mRNA editing enzyme catalytic subunit 3G)
- BMP10 (bone morphogenetic protein 10)
- BUB1 (BUB1 mitotic checkpoint serine/threonine kinase)
- C2orf72 (chromosome 2 open reading frame 72)
- CA9 (carbonic anhydrase 9)
- CALB2 (calbindin 2)
- CAMK2B (calcium/calmodulin dependent protein kinase II beta)
- CAMK4 (calcium/calmodulin dependent protein kinase IV)
- CD80 (CD80 molecule)
- CDH8 (cadherin 8)
- CFAP69 (cilia and flagella associated protein 69)
- CLCN7 (Cl-/H+ antiporter 7)
- CLEC4M (C-type lectin domain family 4 member M)
- COL14A1 (collagen type XIV alpha 1 chain)
- COL7A1 (collagen type VII alpha 1 chain)
- CORO1A (coronin 1A)
- CROCC (ciliary rootlet coiled-coil, rootletin)
- CYBA (cytochrome b-245 alpha chain)
- DKFZP434C153
- DMXL2 (Dmx like 2)
- DYNC1LI2 (dynein cytoplasmic 1 light intermediate chain 2)
- ERN1 (endoplasmic reticulum to nucleus signaling 1)
- ESR1 (estrogen receptor 1)
- F9 (coagulation factor IX)
- FEZ2 (fasciculation and elongation protein zeta 2)
- FLJ11292
- FLRT2 (fibronectin leucine rich transmembrane protein 2)
- GABRA2 (gamma-aminobutyric acid type A receptor subunit alpha2)
- GGA2 (golgi associated, gamma adaptin ear containing, ARF binding protein 2)
- GGT1 (gamma-glutamyltransferase 1)
- GOSR2 (golgi SNAP receptor complex member 2)
- GP1BB (glycoprotein Ib platelet subunit beta)
- GREB1L (GREB1 like retinoic acid receptor coactivator)
- GRTP1 (growth hormone regulated TBC protein 1)
- H3C1 (H3 clustered histone 1)
- H4C5 (H4 clustered histone 5)
- HEMK1 (HemK methyltransferase 1, mitochondrial release factors N(5)-glutamine)
- HIVEP3 (HIVEP zinc finger 3)
- HPCAL4 (hippocalcin like 4)
- HSD17B8 (hydroxysteroid 17-beta dehydrogenase 8)
- IL1R1 (interleukin 1 receptor type 1)
- IRX4 (iroquois homeobox 4)
- ITGAX (integrin subunit alpha X)
- ITGB1 (integrin subunit beta 1)
- KDM8 (lysine demethylase 8 (putative))
- KRT38 (keratin 38)
- LAIR2 (leukocyte associated immunoglobulin like receptor 2)
- LLPH (LLP homolog, long-term synaptic facilitation factor)
- LMO2 (LIM domain only 2)
- MED16 (mediator complex subunit 16)
- MLLT10 (MLLT10 histone lysine methyltransferase DOT1L cofactor)
- MRPS18C (mitochondrial ribosomal protein S18C)
- MTMR1 (myotubularin related protein 1)
- MTSS2 (MTSS I-BAR domain containing 2)
- NCR2 (natural cytotoxicity triggering receptor 2)
- NEK11 (NIMA related kinase 11)
- NPPA (natriuretic peptide A)
- NPTX1 (neuronal pentraxin 1)
- NRN1 (neuritin 1)
- ONECUT2 (one cut homeobox 2)
- PAFAH2 (platelet activating factor acetylhydrolase 2)
- PDE12 (phosphodiesterase 12)
- PDE4D (phosphodiesterase 4D)
- PGAP4 (post-GPI attachment to proteins GalNAc transferase 4)
- PICALM (phosphatidylinositol binding clathrin assembly protein)
- PLA2G10 (phospholipase A2 group X)
- POU4F1 (POU class 4 homeobox 1)
- PPP4R3A (protein phosphatase 4 regulatory subunit 3A)
- PRKAR2B (protein kinase cAMP-dependent type II regulatory subunit beta)
- PRKCB (protein kinase C beta)
- PRSS22 (serine protease 22)
- PSMB9 (proteasome 20S subunit beta 9)
- PTPN2 (protein tyrosine phosphatase non-receptor type 2)
- RAB3GAP2 (RAB3 GTPase activating non-catalytic protein subunit 2)
- RBMS2 (RNA binding motif single stranded interacting protein 2)
- RUNX1T1 (RUNX1 partner transcriptional co-repressor 1)
- SERHL2 (serine hydrolase like 2)
- SERPINF1 (serpin family F member 1)
- SLC12A4 (solute carrier family 12 member 4)
- SLC17A4 (solute carrier family 17 member 4)
- SLC17A7 (solute carrier family 17 member 7)
- SLC44A1 (solute carrier family 44 member 1)
- SOX30 (SRY-box transcription factor 30)
- SP1 (Sp1 transcription factor)
- STRA6 (signaling receptor and transporter of retinol STRA6)
- TAS2R16 (taste 2 receptor member 16)
- TBC1D22B (TBC1 domain family member 22B)
- TGFA (transforming growth factor alpha)
- TLR1 (toll like receptor 1)
- TNFRSF13B (TNF receptor superfamily member 13B)
- TRPM3 (transient receptor potential cation channel subfamily M member 3)
- TSKS (testis specific serine kinase substrate)
- USF2 (upstream transcription factor 2, c-fos interacting)
- ZNF518A (zinc finger protein 518A)

Decreased expression (98):
- TMEM132A (transmembrane protein 132A)
- SPAG4 (sperm associated antigen 4)
- ANXA10 (annexin A10)
- FSTL3 (follistatin like 3)
- ZMAT5 (zinc finger matrin-type 5)
- MYLIP (myosin regulatory light chain interacting protein)
- SNTA1 (syntrophin alpha 1)
- TBX19 (T-box transcription factor 19)
- CLSPN (claspin)
- USB1 (U6 snRNA biogenesis phosphodiesterase 1)
- LINS1 (lines homolog 1)
- UGGT2 (UDP-glucose glycoprotein glucosyltransferase 2)
- CDK6 (cyclin dependent kinase 6)
- IL6 (interleukin 6)
- TCTN1 (tectonic family member 1)
- ZNF623 (zinc finger protein 623)
- KRT4 (keratin 4)
- H3C8 (H3 clustered histone 8)
- ANP32A-IT1 (ANP32A intronic transcript 1)
- FBXL2 (F-box and leucine rich repeat protein 2)
- ALPK1 (alpha kinase 1)
- DBF4B (DBF4B-CDC7 kinase regulatory subunit)
- GAL3ST4 (galactose-3-O-sulfotransferase 4)
- MMP13 (matrix metallopeptidase 13)
- LPAR3 (lysophosphatidic acid receptor 3)
- ZFHX3 (zinc finger homeobox 3)
- PAQR6 (progestin and adipoQ receptor family member 6)
- VGF (VGF nerve growth factor inducible)
- SCAMP5 (secretory carrier membrane protein 5)
- CYP39A1 (cytochrome P450 family 39 subfamily A member 1)
- TAF15 (TATA-box binding protein associated factor 15)
- CPSF7 (cleavage and polyadenylation specific factor 7)
- NPHS2 (NPHS2 stomatin family member, podocin)
- KCTD17 (potassium channel tetramerization domain containing 17)
- CLCF1 (cardiotrophin like cytokine factor 1)
- CNGB3 (cyclic nucleotide gated channel subunit beta 3)
- PCOLCE (procollagen C-endopeptidase enhancer)
- MDFI (MyoD family inhibitor)
- PRR7 (proline rich 7, synaptic)
- CHRNA10 (cholinergic receptor nicotinic alpha 10 subunit)
- ZNF324 (zinc finger protein 324)
- EPHA5 (EPH receptor A5)
- MFGE8 (milk fat globule EGF and factor V/VIII domain containing)
- BGLAP (bone gamma-carboxyglutamate protein)
- MXD3 (MAX dimerization protein 3)
- CRLF1 (cytokine receptor like factor 1)
- LRRC61 (leucine rich repeat containing 61)
- GTF2A1 (general transcription factor IIA subunit 1)
- PLD3 (phospholipase D family member 3)
- ZNF276 (zinc finger protein 276)
- ABCA7 (ATP binding cassette subfamily A member 7)
- SMG1 (SMG1 nonsense mediated mRNA decay associated PI3K related kinase)
- EN2 (engrailed homeobox 2)
- SCN10A (sodium voltage-gated channel alpha subunit 10)
- MVD (mevalonate diphosphate decarboxylase)
- LAMB2 (laminin subunit beta 2)
- CRY2 (cryptochrome circadian regulator 2)
- PLAAT4 (phospholipase A and acyltransferase 4)
- IFI6 (interferon alpha inducible protein 6)
- C1RL (complement C1r subcomponent like)
- TANC2 (tetratricopeptide repeat, ankyrin repeat and coiled-coil containing 2)
- CISH (cytokine inducible SH2 containing protein)
- TFAP4 (transcription factor AP-4)
- IL20RA (interleukin 20 receptor subunit alpha)
- RNF2 (ring finger protein 2)
- DLL3 (delta like canonical Notch ligand 3)
- GNG4 (G protein subunit gamma 4)
- ZNF747 (zinc finger protein 747)
- ZNF428 (zinc finger protein 428)
- MLYCD (malonyl-CoA decarboxylase)
- NPM3 (nucleophosmin/nucleoplasmin 3)
- PC (pyruvate carboxylase)
- NADSYN1 (NAD synthetase 1)
- MILR1 (mast cell immunoglobulin like receptor 1)
- CCNJL (cyclin J like)
- SLC14A1 (solute carrier family 14 member 1 (Kidd blood group))
- HINFP (histone H4 transcription factor)
- ROM1 (retinal outer segment membrane protein 1)
- CDK5RAP2 (CDK5 regulatory subunit associated protein 2)
- ACADSB (acyl-CoA dehydrogenase short/branched chain)
- TNS2 (tensin 2)
- LRP3 (LDL receptor related protein 3)
- ZNF385D (zinc finger protein 385D)
- IMPACT (impact RWD domain protein)
- ZNF442 (zinc finger protein 442)
- ZNF768 (zinc finger protein 768)
- H1-3 (H1.3 linker histone, cluster member)
- ZNF668 (zinc finger protein 668)
- SLC5A2 (solute carrier family 5 member 2)
- GRAMD1C (GRAM domain containing 1C)
- THRAP3 (thyroid hormone receptor associated protein 3)
- NME5 (NME/NM23 family member 5)
- EYA4 (EYA transcriptional coactivator and phosphatase 4)
- RNF146 (ring finger protein 146)
- FGL1 (fibrinogen like 1)
- BMP15 (bone morphogenetic protein 15)
- CA8 (carbonic anhydrase 8 (inactive))
- PLEKHO1 (pleckstrin homology domain containing O1)
